Organism: Homo sapiens
Source: Enrichr library LINCS L1000 Chem Pert
Set type: genes differentially expressed after treatment with a drug or compound
Resource: https://clue.io/

Up-regulated or higher (42):
ADD3, ARID5B, AZGP1, CALML5, CBLB, CCN2, CDC42EP3, CDKN1B, CXCL13, DSP, FGFR1, FHL1, GOLGA8A, IGHM, IKZF1, KLF4, KRT14, KRT15, KRT17, KRT23, KRT81, LTF, MEF2C, MS4A1, NUPR1,
OPHN1, PLAGL1, PLCB4, PPP2R5A, PROM1, PXDN, S100A8, SCGB2A2, SEMA3C, SFRP1, SOX4, SPDEF, SRD5A1, TCF7L2, TM4SF1, TMEM45A, ZNF586

Down-regulated or lower (34):
SGCB CD74 SELENOP SCG2 PLN HSPA8 CAMK2N1 CAB39 SPINK1 GRB7 TGFA HSPA1A NGRN IL1R2 EPB41L3 RNASE1 CDC25A LAMA3 PRDX2 EEF1A2 IGFBP5 RAD51C HIC2 AKR1C3 MAT2A
A2M PECAM1 SLC16A3 DDIT4 CADM1 CALB1 HSPA2 RRS1 GSTT1

Set: LJP006 HS578T 3H-QL-X-138-3.33
